Organism: Homo sapiens
Source: Harmonizome dataset CMAP Signatures of Differentially Expressed Genes for Small Molecules
Set type: small molecule perturbation
Association: gene-small molecule associations by differential expression of gene following small molecule perturbation
Measurement: gene expression by microarray

Increased expression (99):
- ADGRG2 (adhesion G protein-coupled receptor G2)
- ANKRD12 (ankyrin repeat domain 12)
- AP1S1 (adaptor related protein complex 1 subunit sigma 1)
- ARNT (aryl hydrocarbon receptor nuclear translocator)
- BAX (BCL2 associated X, apoptosis regulator)
- BBC3 (BCL2 binding component 3)
- CABIN1 (calcineurin binding protein 1)
- CASP8 (caspase 8)
- CCL20 (C-C motif chemokine ligand 20)
- CCN1 (cellular communication network factor 1)
- CELF1 (CUGBP Elav-like family member 1)
- CIDEC (cell death inducing DFFA like effector c)
- CLDN1 (claudin 1)
- CXCL2 (C-X-C motif chemokine ligand 2)
- CXCL3 (C-X-C motif chemokine ligand 3)
- CXCL8 (C-X-C motif chemokine ligand 8)
- CYTH1 (cytohesin 1)
- DDIT3 (DNA damage inducible transcript 3)
- DDIT4 (DNA damage inducible transcript 4)
- DNAJB9 (DnaJ heat shock protein family (Hsp40) member B9)
- DNAJC6 (DnaJ heat shock protein family (Hsp40) member C6)
- DOK4 (docking protein 4)
- DRC4 (dynein regulatory complex subunit 4)
- DUSP5 (dual specificity phosphatase 5)
- ELF2 (E74 like ETS transcription factor 2)
- ERN2 (endoplasmic reticulum to nucleus signaling 2)
- ERO1B (endoplasmic reticulum oxidoreductase 1 beta)
- ETV5 (ETS variant transcription factor 5)
- EVI5 (ecotropic viral integration site 5)
- FGF5 (fibroblast growth factor 5)
- FST (follistatin)
- GABARAPL1 (GABA type A receptor associated protein like 1)
- GUSBP3 (GUSB pseudogene 3)
- HDAC9 (histone deacetylase 9)
- HERPUD1 (homocysteine inducible ER protein with ubiquitin like domain 1)
- HHAT (hedgehog acyltransferase)
- HMGCS1 (3-hydroxy-3-methylglutaryl-CoA synthase 1)
- HSP90B1 (heat shock protein 90 beta family member 1)
- HYOU1 (hypoxia up-regulated 1)
- IKBKB (inhibitor of nuclear factor kappa B kinase subunit beta)
- IL6 (interleukin 6)
- ITGA2 (integrin subunit alpha 2)
- KDM6A (lysine demethylase 6A)
- KDM7A (lysine demethylase 7A)
- KLK7 (kallikrein related peptidase 7)
- KMO (kynurenine 3-monooxygenase)
- KRT33A (keratin 33A)
- LRRC37A3 (leucine rich repeat containing 37 member A3)
- METTL3 (methyltransferase 3, N6-adenosine-methyltransferase complex catalytic subunit)
- MEX3D (mex-3 RNA binding family member D)
- NEMP1 (nuclear envelope integral membrane protein 1)
- NID1 (nidogen 1)
- NSD3 (nuclear receptor binding SET domain protein 3)
- OPTN (optineurin)
- OSMR (oncostatin M receptor)
- PAPOLA (poly(A) polymerase alpha)
- PDIA4 (protein disulfide isomerase family A member 4)
- PGAP1 (post-GPI attachment to proteins inositol deacylase 1)
- PHACTR2 (phosphatase and actin regulator 2)
- PHF1 (PHD finger protein 1)
- PICALM (phosphatidylinositol binding clathrin assembly protein)
- PIDD1 (p53-induced death domain protein 1)
- PIP5K1A (phosphatidylinositol-4-phosphate 5-kinase type 1 alpha)
- PMAIP1 (phorbol-12-myristate-13-acetate-induced protein 1)
- PPP3R1 (protein phosphatase 3 regulatory subunit B, alpha)
- PTGS2 (prostaglandin-endoperoxide synthase 2)
- PTPN21 (protein tyrosine phosphatase non-receptor type 21)
- PTPN3 (protein tyrosine phosphatase non-receptor type 3)
- RABGAP1 (RAB GTPase activating protein 1)
- RANBP3 (RAN binding protein 3)
- REV3L (REV3 like, DNA directed polymerase zeta catalytic subunit)
- RPS6KA2 (ribosomal protein S6 kinase A2)
- SDF2L1 (stromal cell derived factor 2 like 1)
- SGPP1 (sphingosine-1-phosphate phosphatase 1)
- SH2B1 (SH2B adaptor protein 1)
- SLC48A1 (solute carrier family 48 member 1)
- SLC7A11 (solute carrier family 7 member 11)
- SMARCA2 (SWI/SNF related BAF chromatin remodeling complex subunit ATPase 2)
- SRRM2 (serine/arginine repetitive matrix 2)
- STX3 (syntaxin 3)
- TAB2 (TGF-beta activated kinase 1 (MAP3K7) binding protein 2)
- TBC1D2B (TBC1 domain family member 2B)
- TCAF1 (TRPM8 channel associated factor 1)
- TM2D1 (TM2 domain containing 1)
- TMEM47 (transmembrane protein 47)
- TMEM50B (transmembrane protein 50B)
- TNFAIP3 (TNF alpha induced protein 3)
- TNKS2 (tankyrase 2)
- TRIM25 (tripartite motif containing 25)
- TRIM32 (tripartite motif containing 32)
- TRIO (trio Rho guanine nucleotide exchange factor)
- TTLL7 (tubulin tyrosine ligase like 7)
- TUBA3C (tubulin alpha 3c)
- WIPI1 (WD repeat domain, phosphoinositide interacting 1)
- WWOX (WW domain containing oxidoreductase)
- XYLB (xylulokinase)
- ZFX (zinc finger protein X-linked)
- ZFYVE9 (zinc finger FYVE-type containing 9)
- ZNF358 (zinc finger protein 358)

Decreased expression (97):
- ADAM15 (ADAM metallopeptidase domain 15)
- ALG12 (ALG12 alpha-1,6-mannosyltransferase)
- ANXA2P3 (annexin A2 pseudogene 3)
- AP4M1 (adaptor related protein complex 4 subunit mu 1)
- APBB1 (amyloid beta precursor protein binding family B member 1)
- ARHGEF1 (Rho guanine nucleotide exchange factor 1)
- ARHGEF6 (Rac/Cdc42 guanine nucleotide exchange factor 6)
- ARL2 (ARF like GTPase 2)
- ARMC6 (armadillo repeat containing 6)
- ASAP1-IT1 (ASAP1 intronic transcript 1)
- B3GALT4 (beta-1,3-galactosyltransferase 4)
- BICRA (BRD4 interacting chromatin remodeling complex associated protein)
- CDKN2AIP (CDKN2A interacting protein)
- CDKN2D (cyclin dependent kinase inhibitor 2D)
- CGREF1 (cell growth regulator with EF-hand domain 1)
- CLN6 (CLN6 transmembrane ER protein)
- CMKLR2 (chemerin chemokine-like receptor 2)
- CNIH3 (cornichon family AMPA receptor auxiliary protein 3)
- CNNM4 (cyclin and CBS domain divalent metal cation transport mediator 4)
- CORO1A (coronin 1A)
- CPEB1 (cytoplasmic polyadenylation element binding protein 1)
- CRYBB2P1 (crystallin beta B2 pseudogene 1)
- DMBT1 (deleted in malignant brain tumors 1)
- DNASE1L1 (deoxyribonuclease 1 like 1)
- DPY19L2P2 (DPY19L2 pseudogene 2)
- DZANK1 (double zinc ribbon and ankyrin repeat domains 1)
- ELP3 (elongator acetyltransferase complex subunit 3)
- EXO1 (exonuclease 1)
- FANCC (FA complementation group C)
- FBXO2 (F-box protein 2)
- FPGS (folylpolyglutamate synthase)
- GALNT12 (polypeptide N-acetylgalactosaminyltransferase 12)
- GATB (glutamyl-tRNA amidotransferase subunit B)
- GMIP (GEM interacting protein)
- H2BC7 (H2B clustered histone 7)
- HDHD3 (haloacid dehalogenase like hydrolase domain containing 3)
- HOXC13 (homeobox C13)
- HOXC4 (homeobox C4)
- HP1BP3 (heterochromatin protein 1 binding protein 3)
- IFI6 (interferon alpha inducible protein 6)
- IFT46 (intraflagellar transport 46)
- IL15RA (interleukin 15 receptor subunit alpha)
- ITPKB (inositol-trisphosphate 3-kinase B)
- KCTD15 (potassium channel tetramerization domain containing 15)
- KLHDC4 (kelch domain containing 4)
- KRT15 (keratin 15)
- KRT4 (keratin 4)
- KRT8P12 (keratin 8 pseudogene 12)
- LOC730101 (uncharacterized LOC730101)
- MB (myoglobin)
- MGMT (O-6-methylguanine-DNA methyltransferase)
- MICAL1 (microtubule associated monooxygenase, calponin and LIM domain containing 1)
- MX1 (MX dynamin like GTPase 1)
- NAT1 (N-acetyltransferase 1)
- NCS1 (neuronal calcium sensor 1)
- NR1H3 (nuclear receptor subfamily 1 group H member 3)
- NRTN (neurturin)
- NSD1 (nuclear receptor binding SET domain protein 1)
- OR7E47P (olfactory receptor family 7 subfamily E member 47 pseudogene)
- PECR (peroxisomal trans-2-enoyl-CoA reductase)
- PIGH (phosphatidylinositol glycan anchor biosynthesis class H)
- PLEKHA6 (pleckstrin homology domain containing A6)
- PLEKHB1 (pleckstrin homology domain containing B1)
- POLH (DNA polymerase eta)
- PTGER2 (prostaglandin E receptor 2)
- PTTG3P (pituitary tumor-transforming 3, pseudogene)
- RAC3 (Rac family small GTPase 3)
- RBL1 (RB transcriptional corepressor like 1)
- ROBO3 (roundabout guidance receptor 3)
- RPAP1 (RNA polymerase II associated protein 1)
- RPS10P5 (ribosomal protein S10 pseudogene 5)
- SETMAR (SET and mariner transposase domain methyltransferase)
- SGTA (small glutamine rich tetratricopeptide repeat co-chaperone alpha)
- SLC25A23 (solute carrier family 25 member 23)
- SMA4
- SMG9 (SMG9 nonsense mediated mRNA decay factor)
- SMPDL3B (sphingomyelin phosphodiesterase acid like 3B)
- SNHG3 (small nucleolar RNA host gene 3)
- SPATA2L (spermatogenesis associated 2 like)
- SPOUT1 (SPOUT domain containing methyltransferase 1)
- TBX19 (T-box transcription factor 19)
- TCF7L1 (transcription factor 7 like 1)
- TIMP4 (TIMP metallopeptidase inhibitor 4)
- TKFC (triokinase and FMN cyclase)
- TMEM160 (transmembrane protein 160)
- TRPM4 (transient receptor potential cation channel subfamily M member 4)
- TSC22D4 (TSC22 domain family member 4)
- ULBP2 (UL16 binding protein 2)
- WDCP (WD repeat and coiled coil containing)
- XAB2 (XPA binding protein 2)
- XRCC2 (X-ray repair cross complementing 2)
- ZMAT5 (zinc finger matrin-type 5)
- ZNF134 (zinc finger protein 134)
- ZNF273 (zinc finger protein 273)
- ZNF76 (zinc finger protein 76)
- ZNF85 (zinc finger protein 85)
- ZXDC (ZXD family zinc finger C)

Set: imipramine-1807
